Gene set: CPC006 VCAP 24H-parthenolide-10.0
Species: Homo sapiens
Database: Enrichr library LINCS L1000 Chem Pert
Set type: genes differentially expressed after treatment with a drug or compound
Resource: https://clue.io/

Up-regulated or higher (180):
AASS, ABAT, ABCA1, ABCC3, ABR, ADCK2, ADCYAP1, ADD3, ADH5, AKAP9, AKR1C2, ALDH3A1, ALDOB, ALOX5AP, AMT, AMZ2, ANK1, ANKRA2, ANKRD12, ANP32A, APEH, APOB, APOE, APPBP2, AREG,
ARHGAP12, ARHGAP33, ARHGEF3, ASIC2, ASMT, ATAD2, ATF2, ATN1, ATP5MJ, ATXN10, AURKA, B3GALT1, BABAM2, BBS9, BFAR, BICD2, BLCAP, BMP3, BNC2, BTN3A3, C11ORF48, C12orf43, CACNA1I, CALCRL, CANT1,
CAPRIN1, CARD10, CASKIN2, CAV2, CCL19, CCNF, CCR3, CCR9, CD1B, CD47, CD81, CD93, CDH15, CDHR1, CDKN1C, CDX1, CEBPD, CEP97, CFH, CGA, CGGBP1, CHN2, CLDN8, CLEC16A, CLEC7A,
CLN3, CLOCK, CRB1, CRBN, CRIM1, CSN3, CT62, CXXC1, DAG1, DDIT4, DDX18, DICER1, DLGAP4, DMAC2L, DNMT3L, DPP4, DTL, DYNC1LI1, ECHS1, EDEM3, EIF5A, EP300, ERAP1, ERGIC3, ERLIN1,
ESR1, ETV2, FBXO42, FDFT1, FKBP1A, GADD45A, GAPDH, GARRE1, GATA1, GATA3, GFOD1, GJB3, GLP2R, GLRA3, GNA11, GPR65, GSTM1, GTF2E2, GTSE1, HAX1, HBB, HEMK1, HLF, HSPH1, IQGAP1,
ITCH, KAT8, KAZN, KCND3, KDR, LOC100170939, LOC389906, LOXL1, LSM14A, LYRM1, MBNL2, MELK, METTL4, MISP, MYBL2, MYLK, NARS1, NFIL3, NOC2L, NPRL2, NRF1, NTRK2, PHGDH, PKIG, PKP3,
PMM2, POLD4, PTK2B, RABL6, RAC2, RAD50, RETREG2, RPAP1, SBSPON, SLC35F6, SLC37A4, SOX11, SPACA9, SYNGR3, TBKBP1, TGFBI, TMEM258, TMEM50B, TMEM97, TP53, TRIM13, TSEN2, USP14, WASHC3, WSB1,
XK, ZNF451, ZSWIM1, ZWINT, ZXDB

Down-regulated or lower (140):
RXYLT1, TENT4A, H2AC4, ADAM12, EIF3G, DKC1, CD24, SPTAN1, GABPB1, GMFB, ATP6V0A2, ZNF839, EXTL1, CTNNA1, DTNA, DPT, PTK2, ASS1, COPB2, ANKHD1, EML3, PANK3, APOOL, ANAPC13, ADGRA2,
GAPDH, COBLL1, AGGF1, ARSJ, GRID2, CSF2RA, TEDC2, ZNF83, CFAP69, RECK, ANGPT2, DAZAP1, ATP2A3, NPM1, GPR137, GNA11, OR10J1, DLGAP1, ATP5PO, CYP4A11, ARL8B, CLINT1, LRIT1, HMBS, LPGAT1,
FLNB, CCPG1, HGF, SMNDC1, KRT31, RLBP1, COL4A6, DNAJC24, UBE3B, BAHD1, EFHD1, EXOSC4, CASC3, PAICS, ATP2B2, BCAT1, CHST3, NRG1, MTMR7, GNAI1, AGK, EDA, FUT9, LHCGR, CALM3,
TRAM2, APRT, ING1, ARF1, CDK6, CPOX, BAZ2A, ETF1, MBNL1, BZW1, CETN3, ZNF821, ARL4A, ATM, MAPKAPK2, STXBP1, RPL37, RACK1, CPSF7, CHKA, CABIN1, RRP8, SNCA, ENC1, HAUS6,
NUS1P3, ACKR4, APOE, ABHD2, YRDC, ITCH, CPNE3, HLA-DRA, ANXA2P3, INF2, ME2, NPR1, ARL6IP4, CCDC30, DCP1A, TMEM106C, CENPC, ELAVL2, DENND6B, DPP6, LDAH, DOCK9, CDK19, CAPN2, CLPTM1,
CNGA1, ZMYM2, ARMC1, ACAT2, AMH, CYP2C9, FBN1, MOCS2, CD3E, ZNF862, PARM1, TACC2, PSMG1, ATXN2L, INO80B
